# BRD-K92571446_WZ-3105_A375_24_h_1.11_um

Organism: Homo sapiens
Source: Harmonizome dataset LINCS L1000 CMAP Signatures of Differentially Expressed Genes for Small Molecules
Set type: small molecule perturbation
Association: gene-small molecule associations by differential expression of gene following small molecule perturbation
Measurement: gene expression by L1000 assay

Increased expression (183):
1060P11.3 ACKR3 ADAMDEC1 ADAMTS1 ADD3 ADH1B ADIRF ALDH5A1 ANGPTL2 AOX1 AQP1 ASPN ATF3 BLNK BSG BTG2 C1QA C3 CADM1 CALD1 CCL20 CCL4 CCL5 CCL8 CCN1
CD1E CD52 CD74 CD86 CD93 CFB CFLAR CILP CLEC7A CLIC2 CLIC5 CLU COL11A1 COL1A2 CP CPE CPM CTSS CXCL10 CXCL2 CXCL9 CYBB DEFA4 DSP EGLN3
EGR1 EIF5A ENPP1 ENPP2 EPAS1 EPCAM EPHX1 ERBB4 ESR1 EXPH5 F13A1 F3 FABP4 FBLN1 FCER1G FGL2 FLT1 FOS FOSB G0S2 GADD45A GADD45B GATAD1 GLUL GNA15
GPX3 GUK1 GUSBP3 H1-2 HDAC9 HLA-DQA1 HLA-DQB1 HMGN5 ID2 IDO1 IFI44 IFI6 IFIT1 IFITM1 IGFBP7 IGHM IL10RA IL7R ISG15 ISYNA1 ITM2A KCNJ2 KRT19 LAMP3 LDB2
LOC100505650 LOX LRRC15 LYN MEF2C MFAP5 MICAL2 MME MMP9 MS4A4A MT1M MXRA5 MYC NCF2 NMU NR4A2 NUPR1 OLR1 ORM1 PCK1 PDE2A PDZD2 PLAU PLPPR4 PLVAP
PMAIP1 PRKAR2B PRSS21 PTGS1 PTPRC RARRES2 RBP1 RGCC RGS1 RGS16 RGS5 RSAD2 S100A8 SAMSN1 SCGB1D2 SCGB2A1 SCNN1A SDC2 SELENBP1 SELENOP SERPINA1 SERPINF1 SERPING1 SFRP4 SIK1
SLC35A3 SLC6A8 SNAI2 SOX17 SSPN ST6GALNAC2 STC1 STS SULF1 TCF4 TEK THY1 TMEM158 TNFAIP3 TNFSF10 TPGS2 TRBC1 TRD TRDV3 TSPAN12 TSPAN7 TUSC3 TWIST1 TYROBP UCP2
VEGFA VNN1 VTCN1 WT1 ZNF264 ZNF331 ZNF423 ZNF91

Decreased expression (42):
- ADGRG6 (adhesion G protein-coupled receptor G6)
- AKR1B10 (aldo-keto reductase family 1 member B10)
- ALDH1A1 (aldehyde dehydrogenase 1 family member A1)
- ASCC3 (activating signal cointegrator 1 complex subunit 3)
- AURKA (aurora kinase A)
- CCNA2 (cyclin A2)
- CDC20 (cell division cycle 20)
- CDC25B (cell division cycle 25B)
- CLTA (clathrin light chain A)
- COL9A3 (collagen type IX alpha 3 chain)
- CSGALNACT1 (chondroitin sulfate N-acetylgalactosaminyltransferase 1)
- DKK1 (dickkopf Wnt signaling pathway inhibitor 1)
- FABP5 (fatty acid binding protein 5)
- FABP7 (fatty acid binding protein 7)
- H1-0 (H1.0 linker histone)
- HOXC6 (homeobox C6)
- HPGD (15-hydroxyprostaglandin dehydrogenase)
- IGFBP4 (insulin like growth factor binding protein 4)
- KEAP1 (kelch like ECH associated protein 1)
- MCM10 (minichromosome maintenance 10 replication initiation factor)
- MELK (maternal embryonic leucine zipper kinase)
- MIA (MIA SH3 domain containing)
- MYBPC1 (myosin binding protein C1)
- NRIP1 (nuclear receptor interacting protein 1)
- PCNA (proliferating cell nuclear antigen)
- POLE2 (DNA polymerase epsilon 2, accessory subunit)
- PUF60 (poly(U) binding splicing factor 60)
- RPP25 (ribonuclease P/MRP subunit p25)
- RPS11 (ribosomal protein S11)
- S100P (S100 calcium binding protein P)
- SPINK1 (serine peptidase inhibitor Kazal type 1)
- SRPX (sushi repeat containing protein X-linked)
- TBC1D4 (TBC1 domain family member 4)
- TCN1 (transcobalamin 1)
- TIMM9 (translocase of inner mitochondrial membrane 9)
- TM4SF1 (transmembrane 4 L six family member 1)
- TMX4 (thioredoxin related transmembrane protein 4)
- TSPAN8 (tetraspanin 8)
- TSPYL5 (TSPY like 5)
- TUBB3 (tubulin beta 3 class III)
- TUBB4B (tubulin beta 4B class IVb)
- UBE2C (ubiquitin conjugating enzyme E2 C)
